# Fenofibrate_A-172

Organism: Homo sapiens
Source: Harmonizome dataset Tahoe Therapeutics Tahoe 100M Perturbation Atlas
Set type: drug perturbation
Association: gene-drug perturbation associations by differential expression of gene following drug perturbation
Measurement: gene expression by RNA-seq

Fenofibrate perturbation in A-172 cell line (Tahoe Therapeutics)

Increased expression (100):
- HSPA5 (heat shock protein family A (Hsp70) member 5)
- AKAP12 (A-kinase anchoring protein 12)
- DCBLD2 (discoidin, CUB and LCCL domain containing 2)
- ABCA1 (ATP binding cassette subfamily A member 1)
- TRIO (trio Rho guanine nucleotide exchange factor)
- KCNMA1 (potassium calcium-activated channel subfamily M alpha 1)
- FBN1 (fibrillin 1)
- AHNAK (AHNAK nucleoprotein)
- UBC (ubiquitin C)
- SPTBN1 (spectrin beta, non-erythrocytic 1)
- COL3A1 (collagen type III alpha 1 chain)
- AKT3 (AKT serine/threonine kinase 3)
- COL5A2 (collagen type V alpha 2 chain)
- FNDC3B (fibronectin type III domain containing 3B)
- CALR (calreticulin)
- DLG1 (discs large MAGUK scaffold protein 1)
- CANX (calnexin)
- OGA (O-GlcNAcase)
- NAV1 (neuron navigator 1)
- DST (dystonin)
- SERPINE1 (serpin family E member 1)
- IQGAP1 (IQ motif containing GTPase activating protein 1)
- LDHA (lactate dehydrogenase A)
- HSP90B1 (heat shock protein 90 beta family member 1)
- NAV2 (neuron navigator 2)
- AUTS2 (activator of transcription and developmental regulator AUTS2)
- LOXL2 (lysyl oxidase like 2)
- SBF2 (SET binding factor 2)
- SOD2 (superoxide dismutase 2)
- LOX (lysyl oxidase)
- FLNB (filamin B)
- PODXL (podocalyxin like)
- MDM2 (MDM2 proto-oncogene)
- APP (amyloid beta precursor protein)
- MYOF (myoferlin)
- COL8A1 (collagen type VIII alpha 1 chain)
- SEPTIN9 (septin 9)
- KLF7 (KLF transcription factor 7)
- THBS2 (thrombospondin 2)
- SLC5A3 (solute carrier family 5 member 3)
- HSP90AB1 (heat shock protein 90 alpha family class B member 1)
- CD44 (CD44 molecule (IN blood group))
- PSD3 (pleckstrin and Sec7 domain containing 3)
- PGK1 (phosphoglycerate kinase 1)
- ATP13A3 (ATPase 13A3)
- ZEB1 (zinc finger E-box binding homeobox 1)
- COL1A2 (collagen type I alpha 2 chain)
- MYH9 (myosin heavy chain 9)
- FBXL7 (F-box and leucine rich repeat protein 7)
- STAT1 (signal transducer and activator of transcription 1)
- KDM3A (lysine demethylase 3A)
- ZBTB20 (zinc finger and BTB domain containing 20)
- FNIP1 (folliculin interacting protein 1)
- GPC6 (glypican 6)
- MAP4 (microtubule associated protein 4)
- HNRNPU (heterogeneous nuclear ribonucleoprotein U)
- PLAT (plasminogen activator, tissue type)
- ZNF292 (zinc finger protein 292)
- ANKRD36 (ankyrin repeat domain 36)
- P4HA2 (prolyl 4-hydroxylase subunit alpha 2)
- NAP1L1 (nucleosome assembly protein 1 like 1)
- BNIP3L (BCL2 interacting protein 3 like)
- RAI14 (retinoic acid induced 14)
- SQSTM1 (sequestosome 1)
- PLOD2 (procollagen-lysine,2-oxoglutarate 5-dioxygenase 2)
- HNRNPA2B1 (heterogeneous nuclear ribonucleoprotein A2/B1)
- TNIP1 (TNFAIP3 interacting protein 1)
- PICALM (phosphatidylinositol binding clathrin assembly protein)
- TNKS (tankyrase)
- RUNX1 (RUNX family transcription factor 1)
- BHLHE40 (basic helix-loop-helix family member e40)
- TMSB4X (thymosin beta 4 X-linked)
- TNFRSF10B (TNF receptor superfamily member 10b)
- EGLN1 (egl-9 family hypoxia inducible factor 1)
- DPYSL2 (dihydropyrimidinase like 2)
- PPFIBP1 (PPFIB scaffold protein 1)
- CYLD (CYLD lysine 63 deubiquitinase)
- UAP1 (UDP-N-acetylglucosamine pyrophosphorylase 1)
- GLS2 (glutaminase 2)
- COL5A1 (collagen type V alpha 1 chain)
- DPYSL3 (dihydropyrimidinase like 3)
- YEATS2 (YEATS domain containing 2)
- YWHAQ (tyrosine 3-monooxygenase/tryptophan 5-monooxygenase activation protein theta)
- GBE1 (1,4-alpha-glucan branching enzyme 1)
- EEF1A1 (eukaryotic translation elongation factor 1 alpha 1)
- CDC42BPA (CDC42 binding protein kinase alpha)
- NHS (NHS actin remodeling regulator)
- MXI1 (MAX interactor 1, dimerization protein)
- PRELID2 (PRELI domain containing 2)
- GULP1 (GULP PTB domain containing engulfment adaptor 1)
- ELL2 (elongation factor for RNA polymerase II 2)
- ZEB2 (zinc finger E-box binding homeobox 2)
- SPAG9 (sperm associated antigen 9)
- DENND5A (DENN domain containing 5A)
- CTNNA1 (catenin alpha 1)
- SETD5 (SET domain containing 5)
- ABI1 (abl interactor 1)
- PDIA6 (protein disulfide isomerase family A member 6)
- ARHGEF10 (Rho guanine nucleotide exchange factor 10)
- LAMC1 (laminin subunit gamma 1)

Decreased expression (100):
GAPDH, TMSB10, MT2A, IGFBP3, NDRG1, SPARC, VIM, FTL, IFITM3, MARCKS, TIMP2, RPL35A, RPLP1, PFN1, IFIT2, ABI3BP, RPL28, EIF1, RPL36, GNAI2, CD81, HLA-B, HLA-C, RPLP2, FN1,
RPS6, MT1X, BSG, S100A11, PPDPF, ITGA3, MYADM, MTDH, TBCA, IFITM1, SEC61G, RPL9, RPS19, RPS14, ISG15, LMNA, CYB5R3, ID1, ATF4, RPL37A, NABP1, EIF5B, MRC2, HSP90AA1, LOC102724023,
DGKG, FOSL1, CTSD, ARPC1B, TIMP1, HLA-A, RPL32, PLXNA2, EGR1, RPS15, RPS12, IFI27, POTEF, UGCG, PPIG, RPL35, MRPS6, UBE2B, VTI1A, RPL11, UQCRQ, GNAS, RAD23A, NUPR1, UBL5,
PHLDA1, FLT1, TMEM165, RPS20, RPS8, RPS21, TTYH3, S100A4, CALM1, ENO2, TXNIP, GNA11, CST3, ANKRD1, DSTN, RPS23, INTS6, GUK1, RPS27, RPS3, DIRAS3, IL7R, FMN2, TOR4A, HNRNPH1
